CPC006 AGS 6H-BRD-K17140735-11.1
Homo sapiens, Enrichr library LINCS L1000 Chem Pert

Set type: genes differentially expressed after treatment with a drug or compound
Resource: https://clue.io/

Up-regulated or higher (143):
GYPA ADRA2B DCAF11 NAXD CCL25 ESYT1 PLCE1 ENTREP3 COL19A1 ACTG1 CIRBP AK2 ATP11A CDC40 CAPN10 RAD50 CACNG5 CAPZA2 PPARG PNP CLDN15 ATG9A BIRC2 CD163 CUL4A
BTK CDKN2D WASHC3 LSM14A GRIK1 FBXO9 VWA7 TBC1D1 ASRGL1 LAMB4 C1orf35 ARID4A NRP2 JPT2 ZKSCAN5 IFT122 HTRA1 C5 CHRNA4 CLEC4A BTBD7 NPRL3 PCGF2 DNAI2 CHRDL1
WSB1 SYNGR3 DSG2 AKR1B1 GYG2 ALDH1L1 AKR1C3 CROCC ACSF2 CARMIL1 REEP5 CACNA1G AZGP1P1 NOP16 FBXL12 CACNA1D COQ8A NPTN EDA CERS4 ASMTL ITPR1 LOXL3 MVB12B SLC27A3
GABRB3 CCDC106 KNG1 GMFB IGHM CACNG4 BHLHE40 CDK1 HMX1 ADH5 C2CD5 KCNK5 AMACR EHD1 EIF4EBP2 CEBPD CCR9 CD4 BCLAF1 AURKA CASC3 DMWD GUF1 SYK CD300A
ABI2 HNF4G TAF4 PGAM1 HNRNPAB ADAM28 CPN2 MPIG6B NOTCH1 ATP6V0C CEP76 CREB3L1 SORBS3 EPOR CPD APOBEC3G CLPP NABP1 MARS1 ASPN CRELD2 SPR ZNF768 RTF2 CA14
ACD PKP3 VAV3 GPR137 CAPN9 ATF4 GTF2H3 ARIH1 CBFA2T2 CBLL1 HSD17B11 CLDN7 CHRNA9 ITGA4 ZNF821 DBP CCHCR1 DUSP5

Down-regulated or lower (82):
MYBL2, EIF3H, ABCD1, GREM2, CDK10, BAHD1, GLP1R, ABHD2, CCNL2, DPP6, CHD9, TIMCC, EYA2, DAXX, HCG4B, HADHA, ACSL5, ABCC8, NR2C2, FAM135A, DICER1, NCK2, FHL1, CCPG1, ASAP3,
ANK1, DNAJC15, GPRC5B, P4HA2, NRAS, EPRS1, ABCC6, GP2, ATP5MJ, ECEL1, EGFR, KYAT3, GAP43, CACNA1I, CDKL3, HK3, CORO1A, NR2E1, ITGA8, NIPSNAP1, GABRE, CLN3, UBE3B, CDC5L, IFT74,
MCOLN1, KDSR, ARPP19, NQO2, LPGAT1, FKBP4, C9, TIMM9, CCNF, RETREG2, AFF1, CASKIN2, ADK, POP4, CADM3, ATF7IP, DRD3, GABRQ, RXYLT1, AGRN, COASY, COPB2, HLA-DPA1, AMOT, HSPA1A,
IKBKB, PRKACA, GNA15, NIBAN1, AGER, RMC1, LINC01565
